Organism: Homo sapiens
Source: Enrichr library LINCS L1000 Chem Pert
Set type: genes differentially expressed after treatment with a drug or compound
Resource: https://clue.io/

Up-regulated or higher (81):
ABCC5, ALDH2, ALDH3A2, ANKRD10, AOC1, ATP9A, BTBD3, C2CD5, CAPG, CCNG2, CD24, CD55, CDKN1C, CREBL2, CTSA, CTSE, CYP4B1, DAB2, DEPP1, DNAJB2, DUSP1, DUSP10, DYNLT3, EDN1, EPS8,
ERBB2, ERBB3, FGFR3, FOXO4, GDPD5, GRN, GSDMB, GSTM3, HLA-DQA1, IDH1, IDS, IGBP1, LXN, MAGEA3, MAGEA6, MAN1C1, MARCKSL1, MEIS1, MINDY1, MVP, NBPF10, NIPSNAP1, NR3C1, OBSL1, PCMTD2,
PDCD4, PHYH, PIK3IP1, PINK1, PLCB4, PLEKHA5, PPP1R3C, PRAME, PVALB, RAP1GAP, RAP2C, REG1A, RETREG2, RNF128, SEMA6A, SGK1, SH3BGRL, SLC25A14, SLC3A1, SOX4, SPATA20, SQSTM1, SULT1C2, SYT17, TNFSF10,
TPP1, TST, TUBA1A, TXNIP, VNN1, YPEL5

Down-regulated or lower (53):
- ACSL1 (acyl-CoA synthetase long chain family member 1)
- ADGRG2 (adhesion G protein-coupled receptor G2)
- AKR1B10 (aldo-keto reductase family 1 member B10)
- ATAD2 (ATPase family AAA domain containing 2)
- BIRC5 (baculoviral IAP repeat containing 5)
- BUB1 (BUB1 mitotic checkpoint serine/threonine kinase)
- CCNA2 (cyclin A2)
- CDC20 (cell division cycle 20)
- CDK1 (cyclin dependent kinase 1)
- CENPA (centromere protein A)
- CEP55 (centrosomal protein 55)
- CHEK2 (checkpoint kinase 2)
- CHORDC1 (cysteine and histidine rich domain containing 1)
- CKS1B (CDC28 protein kinase regulatory subunit 1B)
- CKS2 (CDC28 protein kinase regulatory subunit 2)
- DLGAP5 (DLG associated protein 5)
- DNAJC9 (DnaJ heat shock protein family (Hsp40) member C9)
- FKBP5 (FKBP prolyl isomerase 5)
- GPI (glucose-6-phosphate isomerase)
- GRWD1 (glutamate rich WD repeat containing 1)
- HMMR (hyaluronan mediated motility receptor)
- HPRT1 (hypoxanthine phosphoribosyltransferase 1)
- HSPD1 (heat shock protein family D (Hsp60) member 1)
- HSPH1 (heat shock protein family H (Hsp110) member 1)
- IGHM (immunoglobulin heavy constant mu)
- KCTD12 (potassium channel tetramerization domain containing 12)
- MAD2L1 (mitotic arrest deficient 2 like 1)
- MALL (mal, T cell differentiation protein like)
- MCM10 (minichromosome maintenance 10 replication initiation factor)
- MELK (maternal embryonic leucine zipper kinase)
- MRPS12 (mitochondrial ribosomal protein S12)
- NCAPD3 (non-SMC condensin II complex subunit D3)
- NME1 (NME/NM23 nucleoside diphosphate kinase 1)
- ODC1 (ornithine decarboxylase 1)
- PAICS (phosphoribosylaminoimidazole carboxylase and phosphoribosylaminoimidazolesuccinocarboxamide synthase)
- PDLIM1 (PDZ and LIM domain 1)
- PLA2G2A (phospholipase A2 group IIA)
- PLK1 (polo like kinase 1)
- POLE2 (DNA polymerase epsilon 2, accessory subunit)
- RFC3 (replication factor C subunit 3)
- SHC1 (SHC adaptor protein 1)
- SORL1 (sortilin related receptor 1)
- SRM (spermidine synthase)
- TACC3 (transforming acidic coiled-coil containing protein 3)
- TFPI2 (tissue factor pathway inhibitor 2)
- TRIM14 (tripartite motif containing 14)
- TRIP13 (thyroid hormone receptor interactor 13)
- TXN (thioredoxin)
- UBE2C (ubiquitin conjugating enzyme E2 C)
- UBE2S (ubiquitin conjugating enzyme E2 S)
- UCHL5 (ubiquitin C-terminal hydrolase L5)
- UPP1 (uridine phosphorylase 1)
- YKT6 (YKT6 vesicular SNARE protein)

Set: LJP007 HT29 24H-HG-14-10-04-1.11
